GABBR2 knockdown 96h A549
Homo sapiens, Enrichr library L1000 Kinase and GPCR Perturbations

Set type: genes differentially expressed after knockdown, knockout, mutation or overexpression of the named gene
Resource: https://clue.io/

Up-regulated or higher (300):
ABCD2, ABHD6, ACAP2, ACSL6, ADAM11, ADAMTS7, ADARB2, ADORA1, AKAP13, ALDH1L1, ALDH6A1, ALOX15, ANKRD13C-DT, ANKRD49, ANKRD7, ANKS1A, APOC4, ARHGEF15, ASIC2, ASIP, ATG10, ATOSB, ATP4B, ATP5F1A, ATP6V0A2,
ATP8A1, B3GALT5, BAIAP2L2, BCL2, BMP10, BMP3, BMP8B, BMX, BTN1A1, CA1, CACNA1E, CACNB2, CADM3, CADPS, CALM2, CAPN10, CASK, CCDC33, CD40LG, CDC37, CDH20, CEBPE, CEP41, CEP83, CHRNA4,
CHRNE, CIITA, CLEC10A, CNOT2, CNOT4, COBLL1, CRHR2, CRYBA1, CTNNA3, CTPS2, DAGLA, DCAF1, DGKB, DKFZP434A062, DLX4, DNAH3, DNAJA4, DNASE1, DOK3, DPP4, DRICH1, DUSP21, EFNA2, EGFR, EIF4G1,
EMX1, EPB41, EPX, ERN1, ESR2, ETV2, EXOC2, F2RL3, FAM215A, FBXO21, FBXW10B, FER, FOXD3, FPR2, FTSJ3, GABARAPL2, GDF11, GFOD2, GJA5, GJC2, GNAO1, GNAT2, GPR75, GRM7, GUCY1A2,
GUF1, H2BC15, HBEGF, HCN2, HLA-DRB4, HOXB1, HOXB8, HRH3, HS2ST1, HS6ST1, HTR2C, IFNA6, IFNA7, IGF2-AS, IGFBP7, IL16, IL18BP, IL18R1, IL18RAP, IL3RA, INVS, IQCK, IST1, ITPKA, KCNA10,
KCNA6, KCNC1, KCNJ6, KDM3B, KDM4A, KIF26B, KLHL35, KMT2D, KRT83, LENEP, LFNG, LINC03124, LOC100093698, LOC100128640, LOC100129648, LOC100131532, LOC157562, LOC257152, LOC81691, LOXL3, LRRC1, LY9, MAP2K7, MAP3K7, MAPK10,
MAPK11, MAPK4, MAPK8, MAPK8IP1, MASP2, MBD1, MCOLN3, MECP2, MED14, MED25, MGAT1, MGAT4B, MGAT4C, MINK1, MLLT1, MMP17, MMP27, MPPED2, MRPS18A, MS4A5, MTM1, MTMR10, MYO9B, NADK, NAIP,
NCF1C, NCF2, NCR1, NDOR1, NKX2-5, NPAS3, NPVF, NR2F6, NTN3, NUPR1, NXPH3, OFD1, OR10H2, OR3A3, PAMR1, PAWR, PCDHA10, PDE4B, PDE7B, PDK2, PHLPP1, PLAC4, PLEKHG3, PLEKHH3, PLXNB2,
POTEKP, PPIL6, PPP1R10, PPP1R37, PPP2CB, PPP3CA, PRDM10, PREX2, PRG3, PRKACG, PSMD5, PSME3IP1, PTPRD, PTPRH, PTPRJ, RAD51B, RAI1, RASAL2, RAX, RBBP9, RBM39, RBMXL2, RCVRN, RFX1, RGS6,
RNASE2, RNF32, SCAND2P, SCGB1D1, SCRT1, SEC31A, SERPINA3, SGCD, SH2D3C, SH3GLB1, SHH, SIGLEC8, SLC12A6, SLC22A4, SLC26A1, SLC38A7, SLC41A3, SLC4A5, SLC6A20, SMAD5-AS1, SNRNP70, SNTG2, SNX29, SP2, SPG7,
SSTR3, SUSD4, SYK, TAAR2, TAF1, TARS2, TAS2R14, TBC1D30, TBC1D9B, TBX6, TEP1, TLN1, TLR1, TMEM165, TMEM59L, TMEM70, TNFSF11, TNMD, TNPO3, TOMM70, TPSG1, TREH, TRIL, TRIM52, TRIP12,
TSHB, TSNAXIP1, TSPO2, TSSK2, TTC12, TTLL1, TUBB6, UNC5C, USP27X, VANGL1, WNT6, ZNF205-AS1, ZNF224, ZNF236, ZNF335, ZNF415, ZNF419, ZNF426, ZNF484, ZNF654, ZNF770, ZNF81, ZNF814, ZNF816, ZNF862

Down-regulated or lower (300):
CRY2, ARHGAP33, RPLP1, MAP6D1, OXT, JADE2, SLC16A8, BAK1, PTCH2, VEGFB, CHRNA10, PDGFRA, PIDD1, NCAPH2, IKZF4, EIF4EBP2, HLA-DMA, C2CD2L, ALKBH4, APH1B, ATP5IF1, PRMT7, ATP1B1, NRG1, BORA,
ACP5, GLI1, LSM2, XRCC6, CAMLG, C1orf174, HSP90AB1, GPR135, CLUL1, CEP135, ZNF227, AP5S1, TNP1, CDON, ZFP36L1, ABCB9, HAUS5, KLHDC2, RCN2, SPTBN2, LILRA1, ZNF783, PUF60, RMND5B, GP9,
TUBG2, STOML2, TOP3A, LPCAT3, EIF1, GDF15, WDR76, MYO1C, PAIP1, GZMM, SMAGP, ANKS1B, PLSCR4, RPN1, FLJ11710, HTR6, KCND1, AMOT, TSR3, BCKDHA, GRAMD4, TOMM20, IPO8, YY1AP1, TRIM24,
TPI1, MRPL20, PHF3, A4GALT, NT5C, CCT2, VSTM4, ARMCX3, SETD5, SAC3D1, CDC7, RBM5, SMUG1, KRT85, RPLP0, STK11, ZWINT, FAM13A, GUCA1B, ARHGEF1, TOPBP1, TP53TG5, TSG101, CCDC134, NEK2,
PRDX1, GGA3, EPHX3, UCHL5, PRDX3, TMPRSS5, MAZ, CAV3, HAO2, CTSD, AMN, BRF1, ELF2, CGREF1, IMPDH2, MRPS12, STX17, HSPB1, LCT, TBKBP1, CT62, OXA1L, KAZALD1, KSR1, ALDOC,
ARL2, GALK2, MEST, AURKC, GABPA, NIPA2, MTHFR, C11ORF48, CD2BP2, FAM53B, ZNF3, ANAPC15, PIN1P1, ARAF, ATAD3A, GPS1, DCPS, ARHGAP24, ARNT, KRT8, TTC23, NGLY1, EMC3, E2F1, CIC,
SEM1, PLK4, PTGDR, CCDC28B, POLR3K, SIRPB1, NUP50, FASTKD3, PLA2G2D, GTF2IRD1, CBX5, MATN1, MCM2, ZCCHC10, RPS20, MLEC, RPS15, SIM1, CRNN, RECQL5, FIP1L1, RAN, PBLD, KLRD1, ACVR2B,
CCL21, RPS14, POLR1E, PRRC2A, BCL3, SLAMF1, NCLN, F12, CENPI, DLG4, EGLN2, SETD2, ASB13, RPS17, GIPC1, HDGF, CXCR6, RPS13, GTF2F1, TUBA4A, DYRK1A, NAA80, CX3CR1, SCFD1, KRT33B,
TTC28, WNT8B, RNF40, MAGEA4, TTLL5, KIF1C, HMGXB3, BUD31, TMPRSS2, DNAJC11, ARMC7, SLC35E1, ADNP2, VWA7, TSR1, RASSF4, CTRC, SPRR2C, OXCT2, RTCB, RUBCN, KPNA2, TFPI2, ST13, NAPG,
COQ8A, RPN2, UQCRH, ULBP2, CDH6, ALOX12B, MRPS34, EXOSC2, MTSS2, HNRNPUL2, CHAF1B, CYP2B7P, BUB1, ACTR5, CRYBB2P1, ETS2, SEC24D, ARHGEF10L, KIAA0485, HMGN1, NHLRC2, ZNF239, VGLL4, PGM1, EDA2R,
NIPSNAP1, NSMCE4A, SOCS1, ZNF280D, PAK4, ALOXE3, HSPA4L, KIF18B, PRAME, IARS2, PRKAA2, FAHD2A, LCMT1, DEXI, EVPL, RPS2, HOXB3, POLR2F, IFI44, HGC6.3, PNLIPRP1, DDX50, RCE1, GLCE, SPG21,
MTG1, NR2C2, USP49, ZCCHC8, LRCH4, TAOK2, GTF2A2, ZNF142, TWF2, OGG1, PHOX2A, FZR1, ZGPAT, UBA6, RPL15, POLR2D, ERCC6L, SNX11, ILKAP, RANGRF, IMP3, CTF1, SSH1, LDHAL6B, VSIG10
